Organism: Homo sapiens
Source: Enrichr library Drug Perturbations from GEO
Set type: genes differentially expressed after treatment with a drug or compound
Resource: http://www.ncbi.nlm.nih.gov/geo/

Up-regulated or higher (360):
AADAT, ABHD5, ACOT12, ADM, AKR1D1, ALAS1, AMOTL2, ANKRD1, ANKRD33, APOA5, APOBEC3B, AQP11, ARHGEF2, ARIH2OS, ARL5B, ARSJ, ATF3, ATP2B1-AS1, ATP6V0D2, AVPI1, BAAT, BAG3, BATF2, BBS12, BCL10,
BEX2, BEX4, BTG2, C19orf48P, C3orf52, C3orf85, C9orf72, CA5A, CCDC59, CCK, CCL19, CCN1, CCN2, CD274, CDC6, CDCA7L, CDKN1C, CDKN2AIP, CDR2, CKS2, CLDN23, CLGN, CLK1, CNKSR3, CNNM4,
CPS1, CREBRF, CRYAB, CSRP2, CTH, CX3CL1, CXCL10, CXCL11, CXCL3, CXCL9, DDIT3, DDIT4, DEDD2, DHRS9, DNAJA4, DNAJB1, DNAJB4, DNAJB6, DNAJB9, DORIP1, DUSP1, DUSP10, DUSP5, EEIG1, EGR1,
EID3, EIF1AD, ELOVL7, EPB41L4A-AS1, ERN1, FAM169A, FAM220A, FAM241B, FAM53C, FBXO30, FCAMR, FEM1C, FGF21, FHL2, FIBIN, FICD, FMO3, FOS, FOSB, FOSL1, FOXJ3, FYB2, GAB2, GABPB1, GADD45A,
GADD45B, GADD45G, GAREM1, GARRE1, GBP1, GBP5, GCLC, GDF15, GEM, GLYATL1, GNA13, GNMT, GPAT3, GPCPD1, GPR146, GPRC5A, GREM1, GSTM1, GZF1, H3C10, HAO2, HCAR3, HERPUD1, HES4, HEY2,
HILPDA, HJV, HMGB2, HMGCS2, HMOX1, HOMER1, HSD17B6, HSPA13, HSPA1A, HSPA1B, HSPA1L, HSPA2, HSPA4L, HSPA6, HSPD1, HSPH1, ICAM1, IDO1, IFIT2, IFNG, IFRD1, IKZF5, INHBA, IRF1, ITPKC,
JMY, JUN, KBTBD7, KCNK5, KCNMB3, KLF11, KLF5, KLF6, KLHL15, KLHL21, LDAF1, LEAP2, LINC01003, LINC01018, LINC01093, LOC100128416, LOC100133660, LOC100288781, LOC100289049, LOC100506860, LOC158402, LOC401317, LOC728730, LRIF1, LRIG3,
LURAP1L, MAFF, MAGI2, MAP1LC3B, MASTL, MATN1-AS1, MEIOB, MIDEAS, MIEF2, MIS12, MLIP, MXD1, MYCL, NAP1L2, NDEL1, NDRG1, NEDD9, NEURL3, NFIL3, NFXL1, NIBAN1, NOCT, NOD2, NPTX2, NR1D2,
NR4A2, NUAK2, OASL, OR2A7, OSER1, OTUD1, OTUD3, OXT, P2RX7, PARD6G-AS1, PCDHA1, PCK1, PDGFA, PDK4, PEDS1, PEG3, PELI1, PER1, PEX11A, PIERCE2, PIGA, PIM1, PIPOX, PLD6, PLEKHF2,
PMAIP1, PNPLA8, POLR3D, POMZP3, POR, PPARD, PPARGC1A, PPP1R15A, PPTC7, PRSS8, PTGS2, PTPRH, RAD54L2, RAI2, RALY-AS1, RARA-AS1, RASGEF1B, RASL11A, RBM24, RBM43, RCL1, RDH16, RFESD, RGPD2, RGPD5,
RGS2, RHOF, RHOU, RIPK2, RND3, RNF113A, RNF38, RP9, RPS16P5, RPS6KA5, RSAD2, RUSC2, RYBP, SCG5, SDE2, SELE, SERPINH1, SERTAD2, SESN2, SGMS2, SH2D5, SH3BP4, SINHCAFP2, SLBP, SLC16A14,
SLC16A6, SLC19A2, SLC25A25, SLC25A33, SLC30A10, SLC3A2, SLC7A5, SLCO1B3, SNHG1, SNHG17, SNHG8, SNIP1, SNORC, SPRY1, SPSB1, SPTY2D1, STARD13-AS, SUCO, SUSD1, TAF1A, TBX15, TDG, THOP1, TIPARP, TMEM86B,
TNFAIP3, TNFAIP6, TNFRSF10B, TP53BP2, TRAPPC2, TRIB3, TRIM35, TTC36, TUFT1, TULP3, UBALD2, UGCG, UPP1, VLDLR, VNN3P, WARS1, WDR3, WEE1, ZBTB16, ZBTB2, ZBTB24, ZBTB43, ZBTB8A, ZFAND2A, ZFY,
ZGPAT, ZIM2, ZMYM5, ZNF10, ZNF134, ZNF16, ZNF165, ZNF177, ZNF184, ZNF211, ZNF222, ZNF274, ZNF329, ZNF331, ZNF419, ZNF420, ZNF473, ZNF502, ZNF513, ZNF550, ZNF554, ZNF561, ZNF565, ZNF57, ZNF570,
ZNF571, ZNF615, ZNF674-AS1, ZNF766, ZNF805, ZNF844, ZP3, ZSCAN12P1, ZXDA, ZXDB

Down-regulated or lower (240):
ABCB4, ABCC3, ACP5, ACTR3C, ADAMTS1, ADGRF5, ADGRL4, ADH1C, AGL, AKR1B1, AKR1B10, ALDH3A2, ALG14, ANGPT2, ANKRD36B, ANP32A, AOX1, ARHGAP18, ARL14, ARPC1B, ART4, B3GNT1, BLTP2, BRI3BP, C1QA,
C1QB, C1QC, C2CD2, C2CD4A, CCL14, CCL18, CCL2, CCL8, CCR1, CD163, CD52, CD5L, CD93, CDC25B, CDH5, CEACAM6, CEMIP2, CHD4, CHI3L1, CKLF, CLDN2, CLDN5, CLEC4G, CLEC4M, CNTN3,
COTL1, COXFA4L3, CPVL, CTSB, CXCL12, CXCL6, CYP1A1, CYP21A2, CYP26A1, DENND11, DERA, DGAT2, DPYSL2, DTX4, DUOX2, DUOXA2, DYSF, ECSCR, EEF2K, EFHC1, EFNB2, ELOVL6, ENPEP, ERG, ESAM,
EXT2, FABP4, FABP5, FAM171A1, FAM20A, FASTKD1, FCER1G, FCGR3A, FCN3, FERMT3, FLNB, FPR3, GBE1, GBP3, GDA, GDE1, GIMAP6, GIMAP7, GLB1, GMFG, GNG11, GNPAT, GPNMB, GPR160, GPX2,
H2BC4, H4C3, HCK, HDAC1, HEATR5A, HTRA1, HYAL2, ICAM2, ID1, IER5L, IFI27, IFI30, IFI6, IFIT1, IGSF6, IL11, INSR, ITGB3BP, ITPR2, KCNJ2, KCNT2, KCTD12, KDR, KIF28P, KLHL2,
LAMB2, LAPTM5, LCLAT1, LILRB2, LIMCH1, LINC00342, LOC100130232, LOC100287807, LOC100292046, LOC338620, LOC389831, LOC727916, LPGAT1, LRBA, LRP10, LXN, LY96, LYVE1, LYZ, MANSC1, MARCO, MCAM, MCUB, MGAT4B, MLEC,
MLKL, MMP9, MPEG1, MPZ, MROCKI, MS4A4A, MS4A7, MTMR11, MTUS1, MUSTN1, MYO5C, NAIP, NES, NICOL1, NID2, NINJ2, NOMO1, NQO1, NUDT3, OAS1, OIT3, PALD1, PARP1, PCDH12, PCYOX1,
PECAM1, PFAS, PGF, PIK3C2B, PLA2G7, PLSCR4, PPT1, PROS1, PRXL2B, PS1TP4, PSMA3-AS1, PTGFRN, PTGR1, PTPRF, PXDN, RAB15, RAB42, RASSF2, RBBP7, RFLNB, RHOJ, ROBO4, S100A4, S100A9, SAMHD1,
SCN9A, SERPINB2, SGPL1, SHANK3, SHE, SLC17A3, SLC22A4, SLC23A2, SLC2A6, SLC35B4, SLC35D1, SLC38A6, SLC44A3, SLC7A7, SLC9A8, SPA17, ST6GAL1, SULF2, TARS2, TCF4, TIPE1, TKT, TLCD2, TM4SF18, TM4SF4,
TMEM87B, TNFSF10, TTPA, TUBA1A, TUBA4A, TUBB6, UTP20, VAMP8, VNN2, VSIG10, WDR70, YWHAB, ZBED10P, ZCCHC24, ZNF512B

Gene set: diclofenac DB00586 human GSE54255 sample 3053
Study: GSE54255
